# LJP006 BT20 24H-selumetinib-10

Organism: Homo sapiens
Source: Enrichr library LINCS L1000 Chem Pert
Set type: genes differentially expressed after treatment with a drug or compound
Resource: https://clue.io/

Up-regulated or higher (99):
ABHD4 ACKR3 AHNAK2 ALDH2 APOE AUTS2 BAMBI BCL6 BST2 C1QA CADM1 CBLB CCNG2 CD24 CDH1 CEBPA CFB CHI3L1 CLU COL1A1 COL3A1 COMT CRABP2 CRIP1 CSTA
CYP4B1 DACH1 DDIT4 DDX3Y DHCR24 DSC2 ELF3 EPHX1 EXPH5 FAM13A GDE1 GJA1 GLUL H2AC6 H2BC21 HBB HILPDA HMGCS1 HMGN3 HMOX1 HPGD IFI27 IFI6 IFITM1 IL1RN
KANK1 KDM3A KRT4 LAMP5 LGALS3BP MAGEA3 MFAP2 MSRB2 MTUS1 MUC1 MVP MX1 NCF4 NDRG1 NT5DC2 NUPR1 PDCD4 PLAAT4 PLCB1 PPL PRKCD PRSS8 RAB25 RAB31 RPS4Y1
RTN2 S100A8 S100A9 SCD SELENBP1 SELENOP SLC15A2 SLPI SNN SOX4 STOM SULT1A1 SULT1A2 SYBU TLR2 TNFSF10 TPD52L1 TSC22D3 TXNIP TYMP UCP2 VAV3 VTCN1 WIF1

Down-regulated or lower (63):
HBEGF, EREG, FOSL1, MYLK, IRS2, ITGB5, KCNJ16, TFPI2, IER3, IGL, CTNNAL1, TOX3, DCBLD2, IGF1R, PHLDA2, CXCL8, SLIT2, MCM7, FGF13, TGFA, SUV39H1, PLAT, TUBB2A, TNIP1, PITPNC1,
MAFF, GULP1, SH2B3, EGR3, ABCC4, TFF1, H4C3, CCND1, DDX39A, SLC3A1, SPRY2, CD83, GALNT7, CA2, SPRED2, TSPAN8, CCNB1, ITGA6, PHLDA1, UPP1, GRB14, EGR1, CCT2, DUSP4, GPRASP1,
AREG, NRP1, AKAP12, SLC35F2, XIST, FXYD2, LIF, PLAUR, CCND2, CAV2, CAV1, NR4A3, NOP16
